# CPC012 A375 6H-BRD-K19624190-10.0

Organism: Homo sapiens
Source: Enrichr library LINCS L1000 Chem Pert
Set type: genes differentially expressed after treatment with a drug or compound
Resource: https://clue.io/

Up-regulated or higher (56):
- ADH5 (alcohol dehydrogenase 5 (class III), chi polypeptide)
- AKT1 (AKT serine/threonine kinase 1)
- AP2S1 (adaptor related protein complex 2 subunit sigma 1)
- APOE (apolipoprotein E)
- ARHGAP28 (Rho GTPase activating protein 28)
- ARHGAP35 (Rho GTPase activating protein 35)
- ARHGEF3 (Rho guanine nucleotide exchange factor 3)
- ASRGL1 (asparaginase and isoaspartyl peptidase 1)
- BHMT (betaine--homocysteine S-methyltransferase)
- C5 (complement C5)
- CAV2 (caveolin 2)
- CCKAR (cholecystokinin A receptor)
- CCL25 (C-C motif chemokine ligand 25)
- CCND2 (cyclin D2)
- CCR9 (C-C motif chemokine receptor 9)
- CD40 (CD40 molecule)
- CDHR1 (cadherin related family member 1)
- CDKN2D (cyclin dependent kinase inhibitor 2D)
- CNTN1 (contactin 1)
- COL8A2 (collagen type VIII alpha 2 chain)
- CRBN (cereblon)
- ERLIN1 (ER lipid raft associated 1)
- GDI2 (GDP dissociation inhibitor 2)
- HEMK1 (HemK methyltransferase 1, mitochondrial release factors N(5)-glutamine)
- HLF (HLF transcription factor, PAR bZIP family member)
- HSD17B11 (hydroxysteroid 17-beta dehydrogenase 11)
- IGHM (immunoglobulin heavy constant mu)
- MAIP1 (matrix AAA peptidase interacting protein 1)
- MARS1 (methionyl-tRNA synthetase 1)
- MNAT1 (MNAT1 component of CDK activating kinase)
- NPR2 (natriuretic peptide receptor 2)
- PLP1 (proteolipid protein 1)
- PLS3 (plastin 3)
- PLSCR2 (phospholipid scramblase 2)
- PLXNB1 (plexin B1)
- PODXL (podocalyxin like)
- POLR3F (RNA polymerase III subunit F)
- POP5 (POP5 ribonuclease P/MRP subunit)
- PTK2B (protein tyrosine kinase 2 beta)
- RFX1 (regulatory factor X1)
- RIMS2 (regulating synaptic membrane exocytosis 2)
- RNASEH2A (ribonuclease H2 subunit A)
- SERPINB3 (serpin family B member 3)
- SLC17A2 (solute carrier family 17 member 2)
- SLC29A1 (solute carrier family 29 member 1 (Augustine blood group))
- SLC30A10 (solute carrier family 30 member 10)
- SLC38A7 (solute carrier family 38 member 7)
- SNAPC3 (small nuclear RNA activating complex polypeptide 3)
- SOD2 (superoxide dismutase 2)
- SPPL2B (signal peptide peptidase like 2B)
- SQLE (squalene epoxidase)
- SRC (SRC proto-oncogene, non-receptor tyrosine kinase)
- SRGN (serglycin)
- SRPK3 (SRSF protein kinase 3)
- TM4SF1 (transmembrane 4 L six family member 1)
- UBE2C (ubiquitin conjugating enzyme E2 C)

Down-regulated or lower (18):
- IPO13 (importin 13)
- NR3C2 (nuclear receptor subfamily 3 group C member 2)
- CTNNA1 (catenin alpha 1)
- CYLD (CYLD lysine 63 deubiquitinase)
- HLA-DRB6 (major histocompatibility complex, class II, DR beta 6 (pseudogene))
- SUPT20H (SPT20 homolog, SAGA complex component)
- COPB2 (coat protein complex I subunit beta 2)
- PCM1 (pericentriolar material 1)
- SKIC2 (SKI2 subunit of superkiller complex)
- EGFR (epidermal growth factor receptor)
- CNOT4 (CCR4-NOT transcription complex subunit 4)
- BIN3 (bridging integrator 3)
- GOLGB1 (golgin B1)
- AHCYL2 (adenosylhomocysteinase like 2)
- ID4 (inhibitor of DNA binding 4)
- FAM53B (family with sequence similarity 53 member B)
- RPN1 (ribophorin I)
- IFT74 (intraflagellar transport 74)
